Organism: Rattus norvegicus
Source: Enrichr library DrugMatrix
Set type: genes differentially expressed in rat or human cells and tissues after a compound
Resource: https://ntp.niehs.nih.gov/drugmatrix/

Up-regulated or higher (319):
Syk, Gnb1, Kmt2b, Psmd13, Akr1a1, Smad5, Wbp2, Mgat1, Spcs3, Akt2, Prph, Bcas2, Pnp, Selenbp1, Cnppd1, Ypel3, Isca1, Rassf5, Btg2, Ankmy2, Pabir1, Cavin3, Cox7a2l, Ctsz, Snx3,
Csde1, Selenop, Pygo2, Vps25, Fech, Plcg1, Grn, Ramp1, Pgls, Sft2d1, Psmd2, Lat, Lamp1, Prg2, Shmt2, Clu, Alox15, Ctbp1, Cope, Camta2, Map2k5, Nr1h3, C1qa, Atosb, Lrp1,
Anp32e, Rasa3, Bloc1s2, Cul3, Tatdn2, LOC120102456, Mkrn1, Sf3b2, Eif5, Coro1b, Sparc, Hcfc1r1, Gadd45a, Lgals3bp, Dpf1, Mknk1, Atp1b3, Prpf6, Iah1, Alas2, Arhgap8, Dus1l, F5, Gapvd1, Ppp1cc,
Pan3, Slc7a7, Acsl4, Rps6, Pom121, Prf1, Fcgrt, Psmb7, Arrb2, Slc6a8, Srsf5, Cnp, Cyp1a1, Asic3, Dnase1l3, Eln, Kat5, Setd1a, Mpp1, Sert1, Thpol1, Mrps5, Plbd2, Msmo1, Ccni,
Ubqln1, Katnbl1, Prdx2, Ypel4, Prc1, Smco4, Cpeb4, Nup88, Rrp7a, Minpp1, Shisa5, Creg1, Gclm, Txndc15, C1h11orf58, Pfkl, Furin, Tmem41a, Txn1, Psmd4, Ube2b, Rab11fip5, Loxl1, Phospho1, Rab4b,
Vcam1, Jkamp, Ly86, Hfe, Lig1, Cyp2c22, Tprg1l, Arf5, Ilk, Lyl1, Snn, Maf1, Mfge8, Atp5mc3, Triobp, Deaf1, Itm2c, Fcgr3a, Mpst, Rnf10, Serp1, Slc6a18, Khk, Gars1, Ltbp4,
Ip6k1, Kdelr1, Septin5, Hemgn, Nedd4, Rpl12, C1qc, Cln6, Iqgap3, Rhoc, Tmem176a, Tubb5, Dusp3, Zfp384, Fermt3, Wipf1, Slco2b1, Anapc11, Taldo1, Exoc3l4, Rps10, Gss, Eef1e1, RGD1563521, Pttg1ip,
Isca2, Rmnd5a, Prelid1, Tcp1, Gsta2, C9h2orf69, Ptp4a3, Tmem256, Septin9, Cnpy3, Vim, Hipk1, Atp5mc2, Trim28, Ppp1r18, Srd5a3, Cd320, Sdcbp, Arpc1a, Cnot8, Padi3, Pcolce, Atp6v1h, Tuba1b, Hck,
Cxcl12, Ibsp, Rack1, Med25, Pgap6, Gstp1, Rps17, Bnip3l, Septin1, Postn, Tln1, C1qb, Gda, Pik3cd, Tmem223, Nap1l4, Ets1, Fgl2, Cox18, Abtb1, Usp3, Flna, Usp7, Cyb5r4, Eva1b,
Snw1, Clybl, Cd36, Bag6, Stmp1, Cggbp1, Rgr, Htra1, Fcna, Dram2, Mrfap1, Xpo7, Rps3a, Puf60, Mbd3, Septin4, Kansl3, Gpx3, Acadvl, Clic2, Atp1a3, C17h6orf62-ps1, Anapc2, Tmem126a, Ldha,
Psmb3, LOC100125365, Tmpo, Psmb10, Sh2b2, Adrb2, Txnip, Zfand6, Tmem158, Arhgap45, Lcp1, Lbr, Rsad2, Kel, Psmd3, Bpgm, Il16, Lamtor1, Tubb4b, Ostf1, Ctdsp1, Fbln5, Zranb3, Lsp1, Hnrnpa1,
Rpl32, Wdr45, Cavin2, Psmd11, Cuta, Cdr2, Abhd8, Npc2, Coa5, Serpina3m, Sumo3, Selenof, Kcna2, Clic5, Map4k3, Cdc25b, Lrba, Tmcc2, Copz1, P4hb, Gabarap, Btf3, Ubqln4, Cnot2, Ndufb5,
RT1-Da, Trak2, Sh2b1, Ucp2, Apoe, Dhrs1, Rarres2, Bsg, Acp5, Nrep, Dpp7, Rai14, Hspa8, Orm1, Hmox1, S100a4, Ezh1, Hal, Col4a1

Down-regulated or lower (281):
Acd, Acyp1, Adora3, Adra1b, Adsl, Aif1, Akap17a, Anapc5, Ankrd13c, Anxa1, Arf4, Arhgef18, Arl8b, Arpc1b, Asxl1, Atp2b1, Atp5f1a, Atp5f1c, Atp5mc1, Atp5mf, Atp5pb, Atp6v1f, Baat, Banf1, Blk,
Bst1, Bzw2, C1h9orf40, C1qbp, C2, Ca2, Calm2, Capn15, Cavin1, Cblb, Ccl6, Ccna2, Ccnt2, Cd37, Cd48, Cd74, Cdc42, Cdh1, Cfl1, Chchd3, Chst10, Churc1, Cic, Clec4a3, Clta,
Cndp1, Cnot10, Cotl1, Cr1l, Creld2, Cstb, Ctsh, Cxxc5, Cycs, Dapk1, Ddx21, Ddx54, Ddx6, Desi2, Dhx38, Dnajc8, Dnajc9, Dstn, Dusp2, Dusp7, Dynll1, Dyrk2, Ece1, Eef1b2, Eef1g,
Eif3h, Eif5b-ps1, Emc10, Ewsr1, Faap24, Fam98c, Farsb, Fbl, Fcmr, Fmnl1, Foxa3, Fth1, Ghdc, Gins1, Glcci1, Glod5, Glul, Gmfg, Gpnmb, H2az2, Hip1, Hmbs, Hmga2, Hmgb1, Hmgb2,
Hmgn1, Hmgn3, Hnrnpm, Hrg, Hsbp1, Hspe1, Hypk, Id2, Ifngr1, Ikzf5, Il18, Il2rg, Impact, Inhbe, Ints13, Irf7, Jchain, Jmjd1c, Krcc1, Lamtor2, Lcp2, Ldhal1, Lgals1, Llph-ps1, LOC100910973,
LOC120101643, LOC498277, LOC685020, LOC685548, Lsm5, Lyz2, Mag, Manf, Mau2, Mdh2, Med1, Mgat3, Mgp, Micos10, Mki67, Mmp14, Mmp2, Morc3, Mrpl18, Mrpl43, Mrps28, Mrps30, Msl1, Msl2, Mta2,
Mtrf1l, Mxd4, Mycbp2, Myo9b, Ndufa5, Ndufs6, Ndufs7, Ndufv2, Nfe2l2, Nlgn2, Nme2, Nop10, Nop58, Npm1, Nptxr, Oas1k, Papss1, Pcbp1, Pcyt1a, Pecr, Pgam1, Pilrb2l2, Plac8, Popdc2, Ppp4r3a,
Prpf38b, Prpf39, Psenen, Psma1, Psma2, Psma4, Psma5, Psma6, Psmb4, Psme2, Ptcd3, Ptpn11, Ptpn6, Ptprc, Pts, Qki, Rab24, Rab5if, Rac1, Rad23b, Ran, Rbis, Rbm25, RBMXRT, RGD1561181,
Rilpl2, Rnasel, Rnaset2, Rnpc3, Rpl10, Rpl10a, Rpl13a, Rpl23, Rpl29, Rpl35a, Rpl6, Rps11, Rps15, Rps19, Rps20, Rps5, Rps7-ps20, Rps8, Rpsa, Rrm1, RT1-DMb, Scn4a, Selenow, Serpini2, Sh3bgrl3,
Skic8, Slu7, Smap2, Smim7, Sms, Snrnp200, Snrnp27, Snrpel1, Son, Spon2, Spop, Srsf11, Ssr3, Stmn1, Stt3b, Sub1, Sult2a2, Tacc3, Tacr1, Tagln, Tagln2, Tardbp, Tbce, Tcf4, Tfrc,
Thada, Timm10, Tmed9, Tnf, Tomm20, Top1, Tpt1, Trappc13, Trim5, Trpm7, Tsc22d4, Uqcrc2, Uqcrh, Use1, Usp14, Usp18, Usp2, Usp33, Vdac2, Vegfa, Wbp1l, Ybx1, Ywhae, Zc3h15-ps3, Zc3h7a,
Zcchc7, Zdhhc20, Zfp36l1, Zfp36l2, Zfp638, Zmynd8

Gene set: Azathioprine-20 mg/kg in Corn Oil-Rat-Spleen-1d
